Organism: Homo sapiens
Source: Enrichr library LINCS L1000 Chem Pert
Set type: genes differentially expressed after treatment with a drug or compound
Resource: https://clue.io/

Up-regulated or higher (40):
- AKR1C3 (aldo-keto reductase family 1 member C3)
- BAG3 (BAG cochaperone 3)
- CDK2AP2 (cyclin dependent kinase 2 associated protein 2)
- CRELD2 (CRELD disulfide isomerase 2)
- DNAJB1 (DnaJ heat shock protein family (Hsp40) member B1)
- DNAJB9 (DnaJ heat shock protein family (Hsp40) member B9)
- FKBP11 (FKBP prolyl isomerase 11)
- HERPUD1 (homocysteine inducible ER protein with ubiquitin like domain 1)
- HSP90B1 (heat shock protein 90 beta family member 1)
- HSPA1A (heat shock protein family A (Hsp70) member 1A)
- HSPA5 (heat shock protein family A (Hsp70) member 5)
- HSPA6 (heat shock protein family A (Hsp70) member 6)
- HSPA8 (heat shock protein family A (Hsp70) member 8)
- HSPH1 (heat shock protein family H (Hsp110) member 1)
- IGHD (immunoglobulin heavy constant delta)
- IGHM (immunoglobulin heavy constant mu)
- IGKC (immunoglobulin kappa constant)
- IGKV1-5 (immunoglobulin kappa variable 1-5)
- IGKV3-20 (immunoglobulin kappa variable 3-20)
- IGKV4-1 (immunoglobulin kappa variable 4-1)
- IGL (immunoglobulin lambda locus)
- IGLJ3 (immunoglobulin lambda joining 3)
- IGLV2-23 (immunoglobulin lambda variable 2-23)
- IGLV3-19 (immunoglobulin lambda variable 3-19)
- IRS2 (insulin receptor substrate 2)
- JCHAIN (joining chain of multimeric IgA and IgM)
- JMJD6 (jumonji domain containing 6, arginine demethylase and lysine hydroxylase)
- KDM5D (lysine demethylase 5D)
- LOC100505650
- MAGEA3 (MAGE family member A3)
- MAGEA6 (MAGE family member A6)
- MANF (mesencephalic astrocyte derived neurotrophic factor)
- MCL1 (MCL1 apoptosis regulator, BCL2 family member)
- MSMB (microseminoprotein beta)
- P4HB (prolyl 4-hydroxylase subunit beta)
- PPIB (peptidylprolyl isomerase B)
- PPOX (protoporphyrinogen oxidase)
- RGS2 (regulator of G protein signaling 2)
- RPS4Y1 (ribosomal protein S4 Y-linked 1)
- UAP1 (UDP-N-acetylglucosamine pyrophosphorylase 1)

Down-regulated or lower (26):
ACAA2, ADD3, ADGRG2, BGN, CCN1, CD9, CRABP2, EMP1, F2RL1, FABP5, GREM1, KRAS, KRT15, LEF1, MATN2, MMP9, MXRA5, PNPLA4, PSD3, PXDN, SCNN1A, SNAI2, TCL1A, TGFBR2, VPREB3,
XIST

Gene set: LJP005 BT20 3H-geldanamycin-0.37
